Organism: Mus musculus
Source: Enrichr library SysMyo Muscle Gene Sets
Set type: genes differentially expressed in disease samples or models against controls
Resource: http://sys-myo.rhcloud.com/

Down-regulated or lower (110):
2010315B03Rik Pgap2 Lman1 Lynx1 Lgals4 Zfp236 Ndel1 Nudt6 Parp3 Snap91 Cyfip2 Nxpe4 Dctn5 Hsd17b7 Lgr6 Fndc5 Ankrd33b Zfp874a Stk25 Pttg1 Pkd2l2 Limd1 Plaat1 Hspa12a Tmc7
B3gnt3 Prdx2 Cd59a Stbd1 Pcsk6 Tekt4 Atp1a2 E330017L17Rik Manba Snapc1 Snx10 Atm Scarb2 Cd24a Il15 Cmtm8 Efhd2 Hadh Ccdc91 Slfn5 Tia1 Slc1a5 Abcb10 Alpk3 Ano4
Epm2aip1 Slc16a7 Hfe H2-Q6 Extl2 Rab6b Cenpf 4930481A15Rik Pkig Ddc Sik1 Tspo2 Ca8 Ndufa12 Osbpl6 Galc Alg14 Eme2 Slc35a5 Tug1 Tob2 Scn4b Zfp697 Hjurp Mccc1
Ndrg4 Zfp429 Arhgef19 Gadd45gip1 4833420G17Rik Rapgef5 Spata6l Vma22 Vopp1 Ighg2c Dstn Mlh1 Plet1os Pxmp2 Pak6 Dubr Adhfe1 Fbp2 Trim34a Haus8 B2m Adi1 Lars2 Hagh Rps4l
Sgk1 Dusp23 2810002D19Rik Mal Gm26782 Pdhb Fam241a H2az1 Tle1 Nedd1

Gene list: MGS740 Murine age12wk heart 129 S2 v C57BL6J GSE10744
Study: GSE10744
